Allantoxanamide
Homo sapiens, Enrichr library LINCS L1000 Chem Pert Consensus Sigs

Set type: genes differentially expressed after treatment with a drug or compound
Resource: https://maayanlab.cloud/sigcom-lincs/#/Download

Up-regulated or higher (242):
ACAP2, AKAP12, ALCAM, ALDH1A1, ALDH3A1, ALDH6A1, ALMS1, ANP32B, ANP32E, ANPEP, ANXA5, APBB2, AR, ARG2, ARHGEF3, ASCL1, ASPN, ATP6V1D, BBOF1, BBS1, CA12, CAAP1, CADM1, CALCA, CAPNS1,
CAVIN1, CBFA2T3, CBS, CBX6, CCDC170, CCND1, CD1E, CD200, CD27, CD36, CD74, CD79B, CDC20, CDC42, CDK5R1, CELF2, CEP83, CFAP20, CHI3L2, CHST15, CKB, CLCN4, CLTA, CNN3, COL10A1,
COL11A1, COL18A1, COPS7A, COX6B1, CR2, CRABP1, CRIP2, CSGALNACT1, CTBP1, CTNNA2, CTSZ, CUX2, CXCL5, DAPK1, DCAF10, DCLK1, DUT, EFHC1, EFHD1, EIF5B, ENO2, ENOPH1, EPB41L4B, ESD, EVL,
EZR, F12, FABP4, FAM117A, FASN, FHIT, FMO3, FUCA1, GAL, GAS1, GCLM, GIMAP6, GNA11, GNAS, GOLM1, GPATCH1, GRB14, GTF2H4, GTF2H5, HEY2, HIF1A, HLA-B, HLA-C, HLA-F, HMBS,
HMGCS1, HOXC6, HPRT1, HSPG2, HTATIP2, HYAL1, IFT57, IFT74, IGFBP4, IL12RB2, ING2, INHBB, ITGA6, JADE1, JUND, KIF18B, KLF9, KRT7, LAMC1, LASP1, LBH, LBP, LEF1, LEPR, LMCD1,
LRBA, LRIG1, LRRC8D, LZTFL1, MAN2A1, MAPKAPK2, MARCKSL1, MCTP1, MELK, MEX3D, MFAP5, MLF1, MSH2, MTF2, MXRA5, NEK2, NFATC3, NFKB2, NFKBIB, NME7, NNT, ODC1, OLFML2A, PCDH8, PDGFRL,
PFN2, PGC, PIP, PLAAT1, PLCG2, PLPP1, PNKP, PNMA1, POLG2, POLR2I, POPDC3, POU2AF1, PPOX, PPP2R5C, PPP3CA, PRKCD, PRKD2, PRKD3, PRKX, PROM1, PRR7, PTPRM, PXDC1, R3HDM4, RASIP1,
RBM8A, RBP1, RFC5, RNFT2, RUVBL1, SAMM50, SAV1, SDC2, SERBP1, SERPINF1, SF3A2, SH3BP4, SIAH2, SIDT1, SLC16A1, SLC1A1, SLCO2A1, SMC6, SOHLH2, SORBS2, SORD, SORL1, SPA17, SPAG6, SPIB,
SPTAN1, SQLE, SRBD1, SRD5A1, STAP1, SUCLG2, SUV39H1, TAL1, TBC1D31, TBCB, TCEA1, TCF7L1, TESK1, THAP11, TMEM147, TMEM158, TMEM231, TNF, TNFAIP6, TPD52, TRAPPC6A, TSC22D1, TSPYL5, TUBB2B, TXNDC9,
UBQLN2, UBXN7, UCP2, UNC13B, UQCRB, USP13, VASH2, WASF1, WSB2, XPO7, ZFHX3, ZFP36L1, ZHX2, ZNF146, ZNF281, ZNF423, ZSCAN18

Down-regulated or lower (250):
AAMDC, ABCA8, ABCB1, ABCC3, ACTA2, ADAMTS1, ADGRE5, ADIRF, AGTR1, AIF1, AKR1C1, ALOX5AP, AMIGO2, AOAH, AOC1, APPBP2, AREG, ARG1, ATP10B, ATP8B1, ATP9A, AUTS2, AVPI1, AZGP1, BBOX1,
BCAS1, BCAT1, BCHE, BDKRB1, BMPR1A, BPI, C3AR1, C7, CAPN3, CASP1, CCL20, CCND2, CD300A, CDC42EP3, CEACAM5, CEACAM6, CFB, CFD, CFI, CHAC1, CHI3L1, CHIC2, CLDN10, CLEC11A, CLEC7A,
CLIC3, CLIC5, COL1A2, COL5A2, COQ8A, CORO1A, CP, CPM, CSRP1, CST7, CTSV, CTSW, CYBB, CYP39A1, DDR2, DEFB1, DEPTOR, DKK1, DLD, DMD, DST, DTX4, EDN1, EIF1AY, EIF5A,
EMILIN1, EML3, ENC1, ENPP4, EPHA3, ETV1, F3, FABP1, FBLN5, FBN2, FBP1, FERMT1, FILIP1L, GATA6, GDF15, GEM, GNLY, GPR37, GPR65, GPX2, GPX3, GSTP1, GZMA, HAL, HAMP,
HBEGF, HGF, HLA-DQA1, HMOX1, HOMER3, HOPX, HP, HPGD, HSPA2, HSPA6, HSPB8, ID1, ID4, IFI44L, IFI6, IFIT1, IFITM1, INAVA, IPO13, ITGAM, ITGAV, ITGB4, ITPRID2, JAM3, JMJD6,
KCNAB1, KDM5D, KLF5, LAMB1, LCP1, LGALS3, LGALS3BP, LGR4, LHFPL2, LHFPL6, LST1, LYPD1, MACF1, MAPK13, MAST4, MATN2, MEIS1, MGLL, MNDA, MPZL2, MS4A4A, MSR1, MXRA7, MYH11, MYRF,
NAMPT, NAV3, NDP, NDRG1, NPEPL1, NPIPB3, NPRL2, NUP85, OAS1, OLFM4, PAEP, PAK1, PCNA, PDGFRA, PDLIM5, PDZK1IP1, PEG3, PGAM1, PGK1, PHLDA1, PI3, PID1, PLAT, PLEK, PLS3,
POF1B, PTGIS, PTN, PTPRD, PTX3, PYGB, RAB40B, RAB5IF, RARRES1, RGS4, RNF128, RNF167, RNH1, RPS4Y1, S100A9, S100P, SCAND1, SCRG1, SEMA3C, SEMA5A, SERPINA1, SERPINB2, SERPINB8, SERPINH1, SFRP1,
SGK1, SGMS1, SKP1, SLC12A2, SLC2A5, SLC6A14, SLCO4A1, SLPI, SMAD6, SMAD7, SMARCD3, SNRPB, SNX7, SORBS1, SPATA20, SPINK1, SPP1, SPRY2, SPRY4, SRPK1, STAR, STUB1, SYNM, TAGLN, TARP,
TBX3, TCEAL1, TCF21, TFPI, TFPI2, THBS1, TLR2, TMEM100, TMEM176A, TMT1A, TMX4, TNNT1, TREM1, TRIP6, TSPAN8, UBB, UPK1A, UPP1, VEGFA, VIL1, VNN1, VSNL1, WFDC1, WNT5A, WT1
